Evolutionarily Motif Chemically Hydrogels GSE126717 1
Homo sapiens, Enrichr library RNAseq Automatic GEO Signatures Human

Study: GSE126717
Set type: genes differentially expressed between conditions of a GEO RNA-seq study

Up-regulated or higher (250):
ABCG1, ABCG2, ACP5, ADA, ADAM19, ADAMTS4, ADGRA2, ADGRF5, ADGRL1, ALDH2, ANK1, APOL1, APOL3, AQP1, ARHGAP26, ARHGEF17, ARHGEF40, ARL4A, ARMCX2, ART4, ATP1A1, B2M, BGN, BIRC3, BTG2,
C1orf21, C1QTNF6, C1RL, C2CD4A, CALR, CASK, CCDC69, CCL2, CCM2L, CD200, CD82, CDC25B, CDH11, CDK19, CEACAM1, CELSR1, CEMIP2, CENPE, CEP126, CEP128, CFH, CGNL1, CHD3, CIP2A, CKS1B,
CLSTN3, CNKSR3, COL17A1, COL4A1, COL5A2, CPNE5, CRISPLD1, CRTAC1, CSF1, CSF2RB, CTHRC1, CTNNB1, CTSD, CXCL16, DDIAS, DDR2, DIPK2B, DKK3, DLL4, DNASE2, DSE, ECM1, EFNA1, EFNB1, EFNB2,
ELK4, ENDOD1, ENTPD1, EPAS1, EPB41L2, EPHB4, ERMP1, F11R, F2RL2, FAM167B, FANCI, FAT1, FAXDC2, FBXL7, FIGNL1, FLT1, FLT4, FN1, FTL, GAS6, GDPD5, GEN1, GGH, GLMP, GNS,
GPRC5B, GSTO1, GUCY1B1, H1-0, HAPLN3, HEXA, HEY1, HIP1, HLA-A, HLA-B, HLA-E, HROB, HSD17B14, HTRA1, HTRA3, ICAM1, ICOSLG, IFNGR1, IGFBP4, IL13RA1, IL18R1, IL32, IL33, IL4I1, INSR,
ISG20, ITGA1, ITGAV, ITPR2, JUP, KIF20B, KLHDC8B, LAMB3, LAMC2, LAP3, LAPTM4B, LAPTM5, LDB2, LGALS9, LMBR1, LRIG3, LRRC32, LYVE1, MARCKSL1, MATN2, MECOM, MFAP2, MGP, MKNK2, MMRN2,
MRC2, MT1E, MT1G, MT1X, MT2A, MYH10, NAGA, NDC1, NEU1, NFKBIA, NID1, NIPAL3, NPR1, NREP, NRG3, NXN, OAZ2, OPTN, OSMR, PALM, PEPD, PIK3C2B, PIK3IP1, PKD1L1, PLLP,
PLPP3, PLSCR4, PLVAP, PLXND1, PRCP, PRICKLE2, PROS1, PRR11, PRUNE2, PTGFRN, PTGIS, PTPRG, RAB13, RAMP2, RAPGEF5, RASA4, RASSF4, RELB, RFC3, RHOJ, RND1, ROR1, RPS6KA2, SCAMP5, SCUBE3,
SDC1, SEMA3G, SERPINB1, SERPINB6, SERPINB9, SETBP1, SGO2, SHCBP1, SLC2A3, SLC30A1, SLC45A4, SLC46A3, SLFN5, SMC2, SNCAIP, SNX29, SOD2, SPARC, SQSTM1, ST6GAL1, SULF1, SYNJ2, SYNPO, TACC2, TANC2,
TCN2, TEK, TGFBR3, TGM2, TIFA, TIPE1, TMEM273, TNFAIP2, TNFAIP3, TNFRSF1B, TNFSF10, TNIP1, TP53, TRIP13, TSPAN18, TTC39A, TTK, TXNIP, UNC5B, VSIR, VWA5A, YAP1, ZBED3, ZCCHC24, ZNF467

Down-regulated or lower (250):
NOP56, PNN, LXN, HNRNPDL, MCM4, HERC2P9, WASH5P, SLC7A5, MYEOV, ARHGAP23, THBS1, HSPA6, ABCB8, EGR1, TSPAN4, KIAA0040, FLOT1, HERC2P2, TFPI2, SLC3A2, RRM2, SRRT, FHL2, PALMD, TUBA1B,
NES, PNP, SLC17A9, DUSP1, TUBA1C, MCM2, SLC4A7, MT-ND4, DHCR7, MMP10, ERRFI1, APLN, PHLDB1, NOX4, MTRNR2L6, ZNF692, PLEKHG5, GABBR2, GBE1, SLC7A1, MT-ATP6, MMP1, STAG3L5P, PTGS2, CAPRIN2,
ARC, SEC14L1, QRICH2, MPP4, KLHL17, GBA2, MTATP6P1, MYADM, SPOCD1, TXNRD2, KLHL21, DNMT1, FERMT3, EME2, PILRB, MAPK8IP3, SACK1G, AXL, RAB3B, ETV5, RPS6KL1, AHRR, SPG7, RICTOR, PLXNA3,
RAD9A, RHOT2, IDI1, PCYT2, MT-ND4L, DKK1, PEG10, BNIP3, SSR3, HEMK1, NAV3, JUN, SQLE, PTX3, MTHFD2, EDN1, CCN1, AMOTL2, RTN4, NID2, HMGA2, ADM, FST, ANGPT2, PI4KAP2,
ESM1, ETV4, PLK1, MTRNR2L4, PSAT1, LMNB2, E2F7, CTTN, CXCL8, AKAP12, PASK, SPRY2, UHRF1, AKAP8L, SLC2A1, MAFF, TMEM158, GNG11, FOS, SPOUT1, ANKRD11, HMGA1, CCND1, NRG1, MKI67,
TNFRSF12A, FADS3, INHBA, ATF4, PLCB1, PIM3, PDE4B, RDH10, GRPEL2, SOWAHC, DCBLD2, EMILIN2, SLC6A6, SLC20A1, RHBDF1, ARHGAP18, ROBO4, RGCC, PGF, SLC39A13, RAI14, MAST2, SGK1, TNFSF4, SLC26A6,
TBC1D4, DDX39B, TEPSIN, CCN2, TUBA1A, ID2, SLC25A37, FBXL6, ITGA2, NSUN5P1, MARS1, HGS, DDI2, MTRNR2L1, HYI, SMTN, ODC1, SGSM3, AC093838.4, CXCR4, ANKRD1, MYBL2, CST1, MCM5, TM4SF18,
TRBC2, NPIPA1, CITED2, PPP1R15A, SNRPB, KANK2, SPRY4, TROAP, CCDC78, PHGDH, NEFM, IRS2, TNFRSF25, ITGA11, ATAD3B, ZNF274, LDLR, THOP1, IGF2BP3, NR4A1, POLD2, CENPT, DAZAP1, CBS, FAM193B,
KIF20A, TXNRD1, POLG, NPIPB5, LRP8, SLC1A1, DGCR8, TIPARP, KLF6, SUGP2, CNTNAP3B, CNTNAP3, TRIB1, MTCL1, MT-ND1, PTGER4, RASD1, HBEGF, FOSL1, NPTX1, TUBB2A, HMGCR, NCAPH2, PKD1P6, ADK,
FDPS, CARD19, RGL1, DMPK, EPS8, DHCR24, FN3KRP, TUBB4B, ARHGEF28, HJURP, NXF1, MAPKBP1, MICAL1, RND3, HDAC10, XRCC3, THBD, CARD8, RTL5, ACAP3, DPP9, ATF3, MT-CYB, FOSB, MT-ND2
